# CPC009 HCC515 6H-BRD-K95138506-10.0

Organism: Homo sapiens
Source: Enrichr library LINCS L1000 Chem Pert
Set type: genes differentially expressed after treatment with a drug or compound
Resource: https://clue.io/

Up-regulated or higher (112):
FOXG1 GUCY1B2 TCP11L1 ALDOB DHX34 GUCY1B1 C19orf53 QTGAL ADH5 USP14 BRAP CCDC144A GHR DHRS12 ERAL1 CYLD ANGPT2 COLGALT2 PAX4 CDK10 COL4A1 ATP1A1 ISYNA1 GYPA CLDN7
PLSCR3 AQP1 CPD BTBD3 FBXL12 ARL4C CAPRIN1 TLCD3A AASS ARHGAP22 PCGF2 FAIM GRN BCR BIRC2 ACVR1 APOO STX1A GADD45B HOMER2 NKAPD1 ABCC8 EIF3M ATP9B BBX
PTK2B RPP38 PLCE1 IGHM GTPBP1 CDC42EP1 CEP76 APC2 AKT1 FLJ42627 ATF4 SORBS3 ECEL1 CCNB2 MPC2 APC SIRT3 ITPR1 CD300A ANO10 STIMATE ADCY2 PLS1 DHRS7 RFX5
PPIC GTF2H3 CEP85 TCAF1 BZW1 FPGS ARHGAP19 UTP25 KLHL21 CCDC81 MAPKBP1 HLA-DRA AP3D1 ARHGEF6 HS3ST3A1 APEH CDKN2D AP3S2 CDC25B ATXN10 CAMTA1 ATXN7L1 EXOSC9 PSMB8 RHOV
ALG12 TBXA2R CEP170 RAP1GAP ABCA4 EPS8L2 ADH1B CEP57 PHGDH RC3H2 HCG4 DBP

Down-regulated or lower (43):
AAGAB, ABCE1, AMDHD2, ANAPC5, ANK1, ANKRD12, ARF6, ASPN, ATP6V0A1, CAD, CD81, CDC14B, CLCN7, CLN3, COPZ1, COX7A2, CTNNAL1, DDR2, DIPK2B, DYRK2, ECPAS, EID1, ENPP1, HUNK, KIAA0319L,
KLK8, KRT31, LZTS1, MSX1, NPAS2, NR4A3, PMS2P5, RASA1, SULT1E1, TAF6, TAPBPL, TAX1BP1, TBC1D1, TM4SF1, TMEM106C, TMEM38B, ZNF329, ZNF468
